# AB-30-CR11_10uM

Organism: Homo sapiens
Source: Harmonizome dataset NIBR DRUG-seq U2OS MoA Box Gene Expression Profiles
Set type: drug perturbation
Association: gene-drug perturbation associations by differential expression of gene following drug perturbation
Measurement: gene expression by RNA-seq

Dose=10uM, Bi-2536, Polo-like Kinase-1 (Plk-1) Inhibitors;Antimitotic Drugs targeting PLK1, BRD4 (Novartis, 11364421)

Increased expression (840):
MT2A, TIMP1, CTSB, FTH1, GPX4, MT1E, CCN2, SQSTM1, CCDC85B, NNMT, PDLIM4, HRNR, ATP6V0B, HMGA1, SDC4, SCD, DCXR, TMSB10, FTL, DHCR7, MVD, MCRIP1, EGFL7, ITM2C, PRDX1,
GLRX, FASN, HPCAL1, TUBB4B, MFSD2B, SMIM29, PHC2, FDFT1, TNFRSF12A, MT1X, FAM89B, RPL4, EIF1, TXNRD1, SERTAD1, PLEC, FADS2, GRN, TUBB6, SLC6A8, CAMK2N1, AKR7A2, STUB1, ITGA3, RPS2,
DHCR24, MT1H, SLC25A21, RPL28, PTTG1IP, PLK3, SFTPA2, SERF2, TAF10, BCL2L12, IER2, HSPA8, CPNE1, MSMO1, RHOC, ANTKMT, APLP2, METRNL, FAM234A, CD63, AAMDC, NPC2, DLGAP4, TRNP1, TPT1,
PRR9, TRIM9, ATP6V1F, HSP90AA1, GRINA, SPHK1, PIM3, RACK1, BEST1, ESM1, TMBIM6, THEM6, COX6A1, LRWD1, CCL3, MFGE8, MPG, DGAT1, VGF, PNPLA2, ARPC1B, ZNF114, CD44, COPRS, TGFB1,
DRAP1, METRN, IMP4, CHLSN, RPL19, LAGE3, RHOF, HES6, MRPL13, YBX3, NQO1, TECR, PTMS, MYL12A, HMOX1, FDPS, TAX1BP3, PLAUR, EMP1, TOM1, FGFR1, CKS2, PRAF2, EXT1, SLC2A3,
MYEOV, GNB2, NDRG1, SLC3A2, LY6E, DYNLRB1, INSIG1, NIBAN2, PXDN, RALY, DOK5, EIF4EBP2, EFHD2, PPP3CA, SH3BGRL3, ATP6V0C, MYL12B, CD59, PEPD, CAVIN1, SLC7A5, MCL1, CD9, UBC, BOP1,
SRXN1, TOMM34, SNX8, HLA-A, POLR2L, HEXIM1, LGALS3, IL18, AVPI1, PHLDA2, EPHA2, HLA-E, MAP1LC3B, SOWAHC, VAT1, FAM177A1, NOSIP, RNASEH2C, PMEPA1, RHBDD2, KRT6A, MAP2K3, SLC25A4, RAB7A, RPL36AL,
PPIB, APRT, CDC20, HYAL2, ATF4, KRT18, ADRM1, GPS2, UBL4A, CHPF, RPL12, DISP3, PEA15, KLF2, MAF1, GNAI2, MAFF, LMBR1, FLNC, PI4K2A, ATP5F1B, CCS, TUBA1A, EMC9, TNFSF9,
OSMR, TANGO2, MKNK2, EIF4A3, RANGAP1, STARD7, CYTH3, SLC20A1, TXNL4A, SLC25A39, TEAD4, EPAS1, NRBP1, RNASEH2A, SLC52A2, LRRC8A, NDUFV3, NSDHL, SIGMAR1, ARRDC1, CBR1, TSTD1, RPL15, AUP1, SCAND1,
MAP1LC3B2, GCAT, PSMB1, SQLE, PLEKHB2, CTNNBIP1, YKT6, VCP, AIMP2, CLTA, EEF1D, WIPI1, DNAJB1, IER5, RNF114, CLU, EHD1, ANKRD1, PRMT2IP, USP22, WIPI2, CKB, DUSP2, XAGE1A, MFSD12,
PIGH, ZYX, CXCL8, OCEL1, FOS, CALM1, HMG20B, ETV5, ITGA2, SOD2, BHLHE40, OSER1, CETN2, BRD2, JUND, RPL37, HELZ2, WBP2, TXNL4B, GIT1, MRC2, CHGA, SHC1, TMEM158, SH3D19,
UBA52, MAPKAPK2, RPLP2, SMPD3, MANF, VASP, FBXW5, TSPYL2, DBI, KCNH8, TBC1D16, GSR, ABTB1, RPL38, PLXNB2, LPIN1, TMEM97, MXD4, ATP6V0D1, NGFR, MARVELD1, MRPS6, UNC119, PCSK1N, TPRN,
HNRNPF, HMGCS1, S100A10, SURF4, NAXE, ATP6V1G1, BCAP31, DRD2, OAZ2, ADCK5, HMOX2, PPDPF, CSTB, PLAT, STX3, USB1, STXBP1, HAGH, SUPT5H, RTN4, RNASEK, NPTXR, MICA, CARD19, ANXA2,
TOLLIP, PLA2G15, SERINC3, UBE2A, BUD31, PCYT2, PCBP2, SLC38A10, MAP3K3, COX5A, LINC02762, NCDN, CST3, SNAP29, SCAMP2, PAG1, LOXL4, RPL7A, TRIM28, DUSP5, CYB561A3, SLC25A19, NFKBIE, KHDRBS3, PIEZO1,
ATG101, CHST2, NDUFV2, CDK16, SMIM10L1, TMEM184B, DGKQ, GAPDH, OSBP2, RABIF, CLPTM1, DYNLL2, RPLP1, SLC66A2, HMGCR, UROS, QSOX1, MMAB, ARHGAP20, CLIC4, UBB, FRMD8, TTLL12, SARAF, BRINP1,
SNRPD2, NRIP3, NPDC1, LYPLA2, RGS4, RSL24D1, HBEGF, AP3D1, GTPBP6, RPL26, CNNM3, CYTH2, TOR1B, TCF25, KDELR2, TMED3, AMDHD2, PEX16, CDR2L, GM2A, RNF24, ETHE1, ATP5F1C, POLR1D, TXNDC17,
MED29, RPL36, FOXD1, NATD1, TMEM134, SAT2, TRIM27, PPP1R12C, TTL, PDCD6IP, STARD4, SSR3, ATP1B3, TRIB1, FLNA, EPHX1, GSN, PRNP, MTCH2, UBALD2, RNF145, IDI1, TUBB2B, ACADVL, MRNIP,
CCND1, MOGAT1, METAP2, FAM222A, TSPAN3, OLFM1, ORAI1, POLGARF, SEMA7A, LRRC73, SLC25A5, TSC22D4, ERCC1, HTRA1, TAFA5, C19orf81, FAM174C, GSK3B, ITCH, CIAO2B, TRMT112, RAB32, ADIPOR2, SURF2, AKR1A1,
IL11, SF3B6, SYS1, SLC66A1, PABPC4, PLD3, UQCRFS1, UNC5B, MAFA, KCNC3, RHEBL1, C1QL1, TMEM150A, RPL8, PGP, TSPAN5, ROPN1L, NXF1, GPAT4, HMGXB3, TMEM120A, VGLL3, SPCS3, ENDOD1, APMAP,
TMEM50B, EIF3L, TCTA, RETREG3, RAB11FIP3, MT1G, CTSA, CHST8, REEP5, CLEC11A, EIF5A2, KLHL21, NEDD4L, SCAMP3, STK17A, ARMC10, PCMT1, TSEN34, RPL23, GNB1L, DVL1, HGH1, PSMD3, GSTP1, ANKH,
OAZ1, RER1, PDE6D, SYN1, ASAH1, CCNQ, DDIT3, ING1, TAF13, NBEAL1, CDV3, VWA5B2, PIP4P1, PUF60, CCM2, DNAJA1, CNFN, POLR2H, SLCO4A1, FZD8, CMTM6, PSMB4, SH3GL1, BSG, YBX1,
MPV17L2, SLC25A6, FGFR3, P3H1, KLF16, PEX39, DNAJC5, ARSA, PRR13, NANS, PSMD4, PLIN3, CHCHD7, OPTN, DGCR6L, ASMTL, MGAT4B, AFAP1, PYGB, ADAMTS17, GALNT18, UFD1, GPR137B, C1orf50, MDH2,
GNAS, ARFGAP1, SLC38A1, TBCB, NAGK, STAT1, SLC30A3, BET1L, PTRH2, ARID5A, IRF2BP2, HSPA1A, REEP3, ELOF1, SYPL1, CLCN7, COQ8A, PEBP1, IPO13, DNPEP, FOXF1, LAMTOR1, HS6ST1, CCND3, CORO2B,
CTSL, VDAC2, RGS10, CRK, RNASE1, NSMF, GPAA1, ALAD, FOSL1, UBE2S, RNPEPL1, ZSWIM8, SAP18, ANAPC16, COMMD6, CHORDC1, TXLNA, LBHD1, ALDH3A2, GLCE, CBFB, SLC27A4, MAST2, EEF1AKMT4, CYP4F11,
APEH, MIF4GD, BTG1, ARPC5, TPPP, KLF13, EMD, C19orf53, ABHD2, PTPN1, CAPN5, TAC4, LYRM9, PCYOX1, PRDX5, EIF3D, PINK1, ASIC3, CYP7B1, FUBP1, SEMA4F, TRIM25, PYCR3, BAIAP3, MYO1E,
TMEM120B, ALCAM, CDPF1, RANBP9, SWI5, C11orf96, POLR2A, CD81, FAM50A, AQP3, SPATA2L, RRP9, NHSL2, PRICKLE1, SPTAN1, TRAPPC4, PPP1R9B, PPP1R15A, SNX1, USP20, LIN37, FBH1, CXXC1, NIN, SPAG9,
NME2, EXOSC4, SMARCD2, GRB2, ZER1, TOMM20, ILKAP, VTI1B, CLIP2, UBL7, CREG1, RTN3, UXS1, FDX1, FLNB, KCTD11, ANXA5, MTMR14, P4HB, COPS7A, ODF2, CBX4, CITED2, BCL2L1, GUK1,
CERS6, PQBP1, METTL23, ARHGEF18, EIF2B3, GGA1, SEC61A1, GSTO1, NOP53, FKBP2, ALS2, SOCS4, DRC4, IMPDH2, TMEM185B, CIB1, TM4SF1, CRTAC1, SAA2, ETV4, PLEKHO2, EFR3B, SMIM14, CDIPT, ARHGAP23,
TIMP3, FAHD2B, ABLIM2, ENTR1, SCARB2, REEP6, DHRS7B, AREG, NKD2, SRRM2, WTIP, MPC2, ATP10D, INF2, HMGCL, EIF5, RGMB, RPSA, ARFIP2, PTX3, ARHGAP1, ADI1, ZDHHC3, PLCD3, ACTR1B,
TRIM11, PIK3R1, SPRY2, FOXK2, ELOVL5, PSME2, EEF1A1, AMFR, ALDH16A1, DDX39B, TLNRD1, VPS13A, SELENOM, PTBP1, MYC, MRPL36, MTFR1L, HLA-C, RPL9, ATP13A2, EP300, RETREG2, RCC2, ACTN1, PLXND1,
DPH2, MFF, ZNF697, MIDN, TULP3, EBNA1BP2, SESN2, CNNM4, FOXO1, GSTT2, ERG28, DSEL, PPY, DHRS2, FAHD2A, CPNE3, NOP10, NPC1, RCL1, CD70, MIGA2, SLC25A11, YPEL1, SH3GL2, CCNI,
NDST2, KLF6, MUSK, PTDSS1, BAK1, PRKAR1A, MFHAS1, GDE1, RBM38, JMJD4, SESN3, GLG1, SORT1, PTP4A2, GALE, KIAA1191, CYFIP1, GALNT9, RNF10, ITGB1BP1, SURF1, GABRD, PNRC1, SLC25A25, IGF2R,
NOA1, POLD4, CREB3L4, COPE, TUBA1C, UBE2D3, CARHSP1, FAM107A, MAP3K14, DCAF7, MMP9, GDI1, FKBP5, LDLR, SELENOS, PLXNA2, NR0B1, NRDC, MSX1, SLC35E4, VCL, PRMT1, ZCCHC24, GNPDA1, ABCB1,
ZNF316, SLC25A1, SLC41A2, ARPC5L, FAM241A, AKAP8L, ENSA, SLC2A11, OSTF1, MPC1, KCTD5, YY1AP1, DUSP14, EIF3G, MARK2

Decreased expression (1009):
TRIP6, PDLIM1, KRT80, RRM2, SERPINH1, EDN2, CRYAB, DTYMK, TSPO, NDUFAF8, TMSB4X, LSM7, KRT81, TPM1, ID3, MFAP2, SYNGR1, AP1M2, HDGF, KRT75, DIPK1B, CENPM, KRT10, URGCP-MRPS24, PCLAF,
PFDN1, HSPB1, FES, TGFBI, ARHGEF40, SIVA1, TFDP1, ECH1, S100A2, TUBB, TNNI3, MRPL30, STOML2, TMEM9, MCM5, ANXA8L1, HAPLN1, CCDC80, EIF6, SERPINB6, CYB561, CLPTM1L, COL16A1, PCBD1, PHF19,
MED24, COMT, NTHL1, FLOT1, CLPP, UQCR10, GINS2, TEAD2, GPX8, PCLO, PEF1, CXCL14, COPS6, MINDY4, GSTM4, SUMO2, COL1A1, DNPH1, KCNN4, MXD3, STMN1, MCM3, SDC1, PYCR1, PLPP2,
SSRP1, UNC13D, IDH3B, PACSIN3, LYPD1, TIMCC, TGFB1I1, ATP5MC1, EXOC3, VPS28, TNNT1, CDK4, TRPM2, PLCXD1, SNRPC, ANXA11, CCDC9B, MAGED1, HIRIP3, BABAM2, MRPL11, ZNF395, COMTD1, GPRC5A, CAV1,
HAX1, FXYD6-FXYD2, MISP, DDB2, PDLIM2, PSMB5, DTX3, PKIG, CRABP2, GTF3C6, DDAH2, COA3, C12orf57, NDUFS2, CC2D2A, HOMER3, C1QTNF2, ADGRG1, APOBEC3B, FOXS1, CCDC167, PKMYT1, GAREM2, MMP24, RAB15,
KLK6, BAIAP2L1, PAFAH1B3, CSDC2, COMMD7, DMKN, NPPB, CNN1, TUBA4A, SYTL1, COMMD4, TNS3, FHL2, MDK, HNRNPD, HOXC11, BABAM1, TYMS, CLDN4, NTPCR, AP1S1, ANP32B, TXNRD2, LARP6, KRT17,
PMF1-BGLAP, DCTN2, SHMT2, MCM7, C1orf198, TMEM106C, ZNF467, DDIT4, ACOT2, VAMP8, TK1, ACKR3, PLAC8, LY6K, SSC4D, NF2, PLPP4, PLP2, MXRA8, NEK6, PPIL1, MCM6, IFI27L2, MOV10, EEF1A2,
SLC12A7, CHD3, ZNF749, POLA2, PARP2, OBSL1, IGFBP5, MAB21L4, TMEM37, AKIP1, CRIP2, TMEM98, PTRHD1, HSD17B4, COX8A, TAGLN, NOL12, PSMC3, MEX3A, NCAPH2, PLK2, RTF2, CCDC102A, LIMS2, PIANP,
NRM, ANP32A, TMUB2, HPS4, PPP1R13L, MTHFD1L, MRPS7, DEF8, SPARC, SEPHS1, ZNF404, MSI2, MICOS10, DPYSL3, FZD2, CDC45, RAB27A, EPS8L2, PDK2, TMEM109, TIMM13, BCAT1, NDUFS3, WDR76, POMZP3,
OCIAD2, FIS1, PHGDH, MRPS11, HAUS4, MTLN, TUBA3C, TACO1, NELFE, FBXO2, FCGRT, SUV39H1, CNN2, NDST1, FUCA2, PCOLCE, RBP1, GAMT, RASSF7, ZNF32, NECTIN4, WNT11, MRPL23, LMCD1, NT5C,
LZTS2, CALB2, NUP62, SCO2, AGTRAP, SUGCT, TGM1, STRA6, MPP2, B4GALNT4, HRCT1, TRIP10, MRPL41, IFITM2, SPTB, NDUFA9, ACOT1, IFRD2, L3MBTL2, MKS1, BEX3, HOXB7, UQCC1, NAT14, PXMP2,
ELFN2, KCNMA1, ARSI, FAM171A1, MZT2A, TP73, DUS2, ACTG1, MYL6B, LCK, EIF2S3, PSRC1, MTCH1, EMP3, MOB3B, LAYN, CCDC24, CCDC88B, SIRPA, PARD6G, UROD, MYDGF, DTD1, LSM5, ALDH3B1,
FANCD2, TNS1, CUX1, AKR1B1, PKN3, ASXL1, F2R, PLXNB1, SAC3D1, MRAS, ID1, CDT1, DHRS1, P3H4, TMEM126A, CDKN2C, CUTA, INPP5J, C1orf53, TCF19, ZNF219, HOXC6, PPIE, SENP3, SLC7A8,
MAP4K2, PRPF40B, TMEM94, CHCHD5, STARD10, ST6GALNAC5, DPM3, A1BG, HSP90AB1, MMP23B, EIF4EBP1, CCDC34, RNASE3, IL32, SUN3, PRAME, ESPL1, TMEM45A, HOXA11, LSM4, FAH, STXBP6, VPS35L, ALKBH4, LAMA5,
SMARCB1, CRYBG2, C19orf33, APOLD1, ITGAE, BIRC7, UFC1, ORAI2, CC2D1A, CRADD, PHPT1, SALL2, INPP5D, WNT5B, DAXX, NELFCD, COL8A1, MRPL46, PKP3, RPS27L, RBM3, WNT6, LCTL, TMEM101, NME4,
TSPAN4, PIF1, PCBP4, PTPRF, RBM23, GPR162, HOXB3, ARHGEF10L, MRPS18B, SLC25A26, NEDD8, SEPTIN8, QSER1, REXO2, TIAM2, PTPMT1, MAPK12, C5orf46, NDUFB10, PTMA, QPRT, MED16, E2F1, SENP1, TLE5,
FANCG, PCIF1, KRTAP2-3, SRRM5, ABLIM1, TMEM92, SNUPN, FEN1, USF2, ZNF358, NES, PLAC9, HOXA7, HSPB2, PARP3, CDKN1C, EPB41L3, HOXC9, HDDC2, TMEM200C, CCNE1, SPEG, MVB12A, SCRN2, MTA3,
ANXA6, NME6, UGP2, CFAP58, IQSEC2, FIBCD1, E2F2, CTSZ, C1QTNF12, SMIM44, NSMCE1, SEMA6B, HNRNPA1, DEPP1, PSMB6, APH1B, ARL2, DHX30, HINT3, RNASE12, ZXDB, BCAT2, DCTPP1, NT5C3B, FAM111A,
SMPDL3B, MANEAL, XRCC6, FOXP1, IMMP1L, C1orf122, CHCHD1, TSEN15, FHOD1, LONP1, GSG1, ANXA10, MRGBP, NHP2, SORBS3, NDUFB8, KCNH2, IFITM3, PEMT, SHFL, TOMM40L, MSANTD3, SYT17, MELK, MRPL9,
KAT5, MYBL2, GLS2, COA6, GSTO2, GLI2, MYL6, NSD2, MED6, KCTD15, MN1, LRFN1, NEURL1B, LMNB2, SLC27A5, NUDT2, ALPK2, RPS19BP1, REPIN1, ZMYM3, UBE2L6, COMMD9, ELAVL1, NUPR1, RCOR3,
FANCA, RASA4B, TAF11, SLC6A9, TARBP2, LRRN1, TMPRSS4, FKBP9, TPX2, THY1, FXYD5, APOBEC3C, ANAPC15, MRPL24, NDUFA13, CNOT9, JPH3, VAMP5, NCS1, RIPOR2, NDUFS6, SMARCA4, SLC25A15, PRDX2, EXOSC1,
RPS3, SYDE1, RBMS2, TCOF1, IKBKE, GPNMB, RAB7B, ZBED11, ANO2, DPH5, RUSC1, CUEDC2, PER3, CYB5A, CDC6, CUL4A, TIMM50, FGF21, ZNF821, NPM3, STEAP3, LETM2, KIAA1671, USP25, ADA,
ZNF346, GPN1, RMI2, TGFB2, JTB, MRPL14, BLOC1S1, SLC33A2, RASL10B, HTATIP2, PRIM1, STX10, MAGED4B, MTMR2, PLEKHG3, CA12, HDDC3, SEMA3B, PNMA6A, NIPSNAP1, CHURC1-FNTB, DCPS, MRPL34, GPR87, TMEM254,
NDUFS7, CHCHD6, PALLD, IL31RA, SYNGR3, MUC1, IL7R, ANP32E, BMP4, TMEM271, ZNF469, PGF, HR, TMPO, DNAAF5, BRK1, MYO19, CDCA3, CCDC51, BCKDHA, RHOBTB3, SEPTIN5, EPC1, TMEM25, CDK6,
TYW3, DDX54, METTL4, ZFP64, INTS14, LGALSL, MAPK3, PRC1, METTL22, BRD3OS, RPS16, ECSIT, RPS11, USP39, BDH1, CKAP4, MTHFD1, KRT15, SYTL3, PRR5L, KREMEN2, LRRC41, SELENOH, TBKBP1, WDR18,
MID1IP1, CFLAR, SFXN2, EVL, NCF2, SND1, RAB8A, MRPS15, XPO1, TUBGCP3, DDX60L, ZNF579, GNG4, NDUFB7, PPT1, TMEM219, LSM10, OLFML3, GAR1, FRMD6, ADORA1, NOTCH3, R3HCC1, GPATCH4, MED12,
PDZD2, MSL1, FOLR2, ACBD6, VOPP1, PNKD, KEAP1, ARPIN-AP3S2, DAAM2, RUNX2, SKA2, MRPL43, AMIGO2, SPRYD4, TOMM22, CGB3, CEP41, ACAA2, ADAMTS6, TPD52L1, PRDM11, MTHFD2L, RGS9BP, ATN1, CDC42EP3,
IPO5, BNIP1, S100PBP, PWWP3A, MED28, ENO1, GPRC5C, BCAR1, CNPY4, MYO3A, PALM, PFKM, ZNF827, FUT1, KRT33B, DIS3L, RIN3, FKBP1B, DYRK4, MCM4, STAT6, PON2, MEAK7, ETNK2, GP6,
IFNLR1, AMER1, NME1, CAMK1, MRPL37, SYNGAP1, CCL26, ZNF580, MVB12B, LYRM4, MMP19, DMTN, TROAP, SPC25, ANKRD2, NLRX1, TIMM10, HMX2, PPP4R1, TIPE1, UBAP2L, USP30, ABHD14A-ACY1, ZFYVE19, ZNF133,
SARDH, PCDHB5, ZNF251, SMCO4, TAF7, ARHGEF39, CDC42EP5, VPS52, GPX1, ZSCAN2, NFATC1, MAP3K7CL, TCP11L1, ATP5PF, CDK5, TMSB15C, DENR, INHBE, WSB2, ACSF3, S100A3, TUBA1B, IFT22, S100A4, FSTL1,
IRS1, FBLIM1, SYCP2, TCEA2, DDX56, RARG, PHB2, SCARA3, RAD51, DNAJC15, CENPX, JADE1, DCTN6, ANXA1, MOK, WNT5A, LDLRAD4, NSMAF, FJX1, APOL1, SOX18, MMP2, GATB, BTF3L4, AIFM2,
HSPBP1, MRPL33, MAGEA8, RARRES2, GPT2, NAP1L1, MLLT11, KIF22, PPP1R26, SARS2, ZNF532, DNAJC8, ZSCAN9, ERAL1, SEPTIN6, NDUFA11, TIMM8B, ABCB9, OVCA2, JPT2, SAFB, MFAP1, TCTN2, TRIAP1, NDUFC1,
KCNJ3, ASIC1, COPS9, CNPY3, TTF2, ZNF618, LTBR, GPR161, FST, NEIL1, RP9, CS, CALD1, ITPA, PPARG, MUC4, TBCD, GNB1, PRPF8, MTFP1, AK5, FAM110A, AAR2, TENM2, MUC3B,
SSU72, SCX, LSM14A, TPGS2, PODNL1, TCF7L1, KCTD14, SGCE, MRPL44, TSSC4, SPAG5, ERCC8, LRIG1, CMSS1, RAB26, ZHX2, BUB1B, SETDB1, CLDND2, MZT2B, SHISA5, MBLAC1, LMTK3, PLEKHG2, KRT7,
DCBLD1, PKN1, PTP4A3, B3GNT3, NR2F6, C20orf96, RBMS3, POLR1B, FBXO44, MOGAT3, AK1, RANBP1, IGSF9, TRERF1, RNF5, CASP4, NNT, STXBP2, KCNN1, SYNPO, ZBED3, CPSF4, SSH3, CHRD, NAGS,
F12, MTMR4, HOXC10, PHF10, PROCR, MAP7D1, TMEM107, RABGGTA, CTF1, IRAK1, TPGS1, CMTM3, NDUFS8, PPM1G, TAF6, SPANXB1, RNF214, SPACA6, TPM4, MMP14, CHRNB1, SNRPB, GALNT17, NTAN1, STARD8,
EFNA1, SNW1, DOCK2, CCNA2, LPAR5, CBX1, MTMR11, VEGFB, GASK1B, VPS51, KANK2, ZFHX4, ZNHIT1, VPS33A, ANXA3, ALKBH3, DERA, SRP9, FSD1, NKX2-2, CARM1, HMGXB4, RAB43, DNMT1, SOX4,
COL9A2, SH3RF2, FBXO5, ADD1, COA7, SNRPA, DUSP8, STK39, ARHGEF16, COA8, PSPH, HIP1, CKLF, LOX, CCDC28B, HADH, MRPS34, RIMS3, METTL17, EVA1A, KANK1, PTPRA, DHX35, PRKCQ, TNNT2,
RNF103-CHMP3, PTPN21, AGBL5, ZNF839, TCF12, JRK, NRG1, TMEM205, CCDC74B, CASTOR1, MUS81, CDCA4, CGB8, SERPING1, CTSC, C4orf46, GLP2R, SEC11A, TRIM6-TRIM34, TMEM238, ALOX5AP, PRTFDC1, ZCCHC3, TMX2, PDPN,
SLC19A1, MAGOHB, RAB3IL1, PLEKHA2, RECQL5, MKI67, CHD6, NISCH, PRELID1, TMEM121, PICK1, MYL9, AOPEP, VPS45, HACL2, ADAMTS12, C1orf35, PAF1, TOMM7, CACNB3, DHRS13, PARD3, FCMR, VPS72, TLN1,
ADNP, PRR36, NSUN5, SHOC1, SEPTIN3, FANCC, IPO11, EDARADD, DDX41

Link: https://pubchem.ncbi.nlm.nih.gov/compound/11364421
